Organism: Homo sapiens
Source: Harmonizome dataset CM4AI KOLF21J CRISPRi Gene Perturbation Atlas
Set type: gene perturbation
Association: gene-gene perturbation associations by differential expression of gene A following perturbation of gene B
Measurement: gene expression by RNA-seq

Increased expression (264):
CES3, SPINK1, SPINK6, AKR1C2, CD160, GPR151, ZBTB42, CLEC19A, GSTM2, NME5, KCNJ1, PDE7B, MED18, GNLY, DUXB, USH1G, P2RY2, MYT1L, SIX3, SIX2, ELF4, CD7, ASB15, CARD18, MAP3K7CL,
CHRNG, LIPH, MAN1B1, KCNMB1, SLC39A5, CHRNB3, RNF39, NMUR2, SPAG6, DNAH11, NR4A3, KRTAP5-9, PMCH, ALDH8A1, FGF8, TSHR, PODN, ZNF664-RFLNA, MYO1G, H2BC10, UBE2U, TMEM217, SPNS2, PSCA, CPB1,
MROH6, TRIM42, DLL4, SHE, SPINK13, LGALS9, CTAG2, SAXO5, CLDN16, DLEU7, DUSP8, SRGN, TMEM190, GPR37L1, GCSAM, ARMCX5-GPRASP2, ARL14EPL, GATA5, MLANA, CSAG1, OPRM1, ZAR1, CIMIP4, FAM240C, STRIT1,
REELD1, PNMA8C, LOC124906010, GLYATL1B, NFILZ, STING1, TMOD4, DDC, PCDHGA9, DLK1, SOAT1, PDPK1, LIX1, C3orf80, NXPE2, CLDN9, CCDC17, TLE6, PRB2, PCDHA3, COXFA4L2, RLBP1, DDX43, ISM2, CXCL14,
SCRT1, NOXA1, PLEK2, PABPC1L2B, PGA5, ALG10B, S100G, CDSN, GJD2, INSRR, PRRT4, MYH15, DMBX1, TBX22, CHTF8, CNTF, CBX7, TRIM55, EMP1, ENTPD2, PCDHGA2, LMOD3, ALOXE3, TEX19, KISS1,
P2RX3, KLK14, KLK11, CD52, NIPAL4, OR56A3, OPRK1, RABGGTA, EFCAB3, PKHD1L1, MEN1, DGCR6, CYP1A1, RNASE11, ADAM8, LAIR1, C11orf16, KLK12, EGR3, KCNV1, MOBP, IGSF10, RIPK2, KCNA7, MEIS2,
AHRR, ETV3L, C10orf105, SLC18A1, LRRC24, UPK1A, SIDT1, LRRC25, GCHFR, SMIM17, MAGED4B, SPHKAP, NTN5, PRSS38, DLX6, PRTN3, DND1, SLC38A8, LHX8, MYH7B, GCGR, TRHR, THEM5, PRSS54, DMTN,
NUTM2B, GALNT9, RAB7B, CMPK2, FUT3, PATE2, CYP2C19, APOL6, ASAH2, PIK3R6, TSKS, SERPINB4, OR2B6, PARP15, MFNG, CEACAM16, KRT17, ACADL, TMEM132D, NRG2, LAMP5, PCDHGB1, FNDC1, LOXL2, TCN1,
SNX13, WSB1, JMJD4, PDE4D, HECTD2, HMBOX1, SKAP2, PDE11A, PSMA5, SEMA3B, SPACA6, WASF1, TTC13, TMPRSS9, PITPNB, PLEKHG4B, GPR39, FER, ASXL3, ZBTB46, IFFO1, CHAF1A, CDK3, KCNN1, PIGG,
ZNF169, DYNC2H1, NCAPG, TCIRG1, SKA3, BCKDHA, EXOC6B, GAS2L1, HYDIN, CUX2, TRIM66, MYO19, CEP290, FRRS1L, CACNA1A, KLF10, ZMAT2, DMAP1, DDX54, RRM2, MCRIP1, LRRC47, SCLT1, ARPIN, NDUFAF5,
CERS1, KDM2A, EFNA3, PHACTR4, LRGUK, HEY2, GSPT2, PACSIN3, DIS3L2, ORMDL2, ACOT11, METTL1, CORO1B, UGGT2

Decreased expression (119):
- ZNF449 (zinc finger protein 449)
- NRTN (neurturin)
- EIF3K (eukaryotic translation initiation factor 3 subunit K)
- ZBED3 (zinc finger BED-type containing 3)
- CTU1 (cytosolic thiouridylase subunit 1)
- CALB2 (calbindin 2)
- KPNA3 (karyopherin subunit alpha 3)
- PPARGC1B (PPARG coactivator 1 beta)
- MN1 (MN1 proto-oncogene, transcriptional regulator)
- ADAM32 (ADAM metallopeptidase domain 32)
- OGDHL (oxoglutarate dehydrogenase L)
- GALT (galactose-1-phosphate uridylyltransferase)
- COLEC11 (collectin subfamily member 11)
- PPP2R2B (protein phosphatase 2 regulatory subunit Bbeta)
- SYT3 (synaptotagmin 3)
- MAP10 (microtubule associated protein 10)
- CWC15 (CWC15 spliceosome associated protein)
- TAFA1 (TAFA chemokine like family member 1)
- GLT8D2 (glycosyltransferase 8 domain containing 2)
- PCSK9 (proprotein convertase subtilisin/kexin type 9)
- LINS1 (lines homolog 1)
- SLC35B3 (solute carrier family 35 member B3)
- BBS12 (Bardet-Biedl syndrome 12)
- HTRA3 (HtrA serine peptidase 3)
- RGL4 (ral guanine nucleotide dissociation stimulator like 4)
- HDHD2 (haloacid dehalogenase like hydrolase domain containing 2)
- PSPH (phosphoserine phosphatase)
- ZNF45 (zinc finger protein 45)
- MTMR14 (myotubularin related protein 14)
- PRPSAP2 (phosphoribosyl pyrophosphate synthetase associated protein 2)
- MYOCD (myocardin)
- SPMIP6 (sperm microtubule inner protein 6)
- NUTM2E (NUT family member 2E)
- CST6 (cystatin E/M)
- MIER2 (MIER family member 2)
- FAM53A (family with sequence similarity 53 member A)
- LRRIQ4 (leucine rich repeats and IQ motif containing 4)
- PARP10 (poly(ADP-ribose) polymerase family member 10)
- ACRBP (acrosin binding protein)
- DUSP2 (dual specificity phosphatase 2)
- IL15RA (interleukin 15 receptor subunit alpha)
- SHISAL2A (shisa like 2A)
- SMTNL1 (smoothelin like 1)
- SYCP3 (synaptonemal complex protein 3)
- VSTM2B (V-set and transmembrane domain containing 2B)
- RASL10A (RAS like family 10 member A)
- LYST (lysosomal trafficking regulator)
- TRIM17 (tripartite motif containing 17)
- BTD (biotinidase)
- C1QTNF2 (C1q and TNF related 2)
- CX3CL1 (C-X3-C motif chemokine ligand 1)
- DRICH1 (aspartate rich 1)
- TSHZ1 (teashirt zinc finger homeobox 1)
- ANPEP (alanyl aminopeptidase, membrane)
- COPB2 (coat protein complex I subunit beta 2)
- SLCO1C1 (solute carrier organic anion transporter family member 1C1)
- CD226 (CD226 molecule)
- POTEJ (POTE ankyrin domain family member J)
- ZNF471 (zinc finger protein 471)
- AOC2 (amine oxidase copper containing 2)
- EPHA10 (EPH receptor A10)
- WNT4 (Wnt family member 4)
- DCAF12L1 (DDB1 and CUL4 associated factor 12 like 1)
- RASSF9 (Ras association domain family member 9)
- EIF1AX (eukaryotic translation initiation factor 1A X-linked)
- MZB1 (marginal zone B and B1 cell specific protein)
- DNAJC12 (DnaJ heat shock protein family (Hsp40) member C12)
- ABCA10 (ATP binding cassette subfamily A member 10)
- LRRC3 (leucine rich repeat containing 3)
- C1orf174 (chromosome 1 open reading frame 174)
- KAZN (kazrin, periplakin interacting protein)
- KDM8 (lysine demethylase 8 (putative))
- KCTD8 (potassium channel tetramerization domain containing 8)
- EIF2AK4 (eukaryotic translation initiation factor 2 alpha kinase 4)
- RGS7BP (regulator of G protein signaling 7 binding protein)
- FTL (ferritin light chain)
- CFAP91 (cilia and flagella associated protein 91)
- RPS6KA4 (ribosomal protein S6 kinase A4)
- NBPF9 (NBPF member 9)
- GPN3 (GPN-loop GTPase 3)
- SLC12A6 (solute carrier family 12 member 6)
- E2F2 (E2F transcription factor 2)
- STOML2 (stomatin like 2)
- PEMT (phosphatidylethanolamine N-methyltransferase)
- CUL5 (cullin 5)
- C11orf58 (chromosome 11 open reading frame 58)
- DPP4 (dipeptidyl peptidase 4)
- SNAPC3 (small nuclear RNA activating complex polypeptide 3)
- GPR82 (G protein-coupled receptor 82)
- ATP2B1 (ATPase plasma membrane Ca2+ transporting 1)
- RHOV (ras homolog family member V)
- FAM86B1 (family with sequence similarity 86 member B1 (gene/pseudogene))
- DOK3 (docking protein 3)
- UQCR11 (ubiquinol-cytochrome c reductase, complex III subunit XI)
- SBNO1 (strawberry notch homolog 1)
- CALCRL (calcitonin receptor like receptor)
- GYG1 (glycogenin 1)
- HNRNPM (heterogeneous nuclear ribonucleoprotein M)
- TRIM37 (tripartite motif containing 37)
- RGS9 (regulator of G protein signaling 9)
- SURF2 (surfeit 2)
- MLH1 (mutL homolog 1)
- KLC1 (kinesin light chain 1)
- PRDX4 (peroxiredoxin 4)
- SAC3D1 (SAC3 domain containing 1)
- PSENEN (presenilin enhancer, gamma-secretase subunit)
- CAMK1 (calcium/calmodulin dependent protein kinase I)
- CDKN1C (cyclin dependent kinase inhibitor 1C)
- ZNF12 (zinc finger protein 12)
- CCDC106 (coiled-coil domain containing 106)
- AOX1 (aldehyde oxidase 1)
- PVR (PVR cell adhesion molecule)
- MRPL21 (mitochondrial ribosomal protein L21)
- ZNF554 (zinc finger protein 554)
- RDH12 (retinol dehydrogenase 12)
- HSPB8 (heat shock protein family B (small) member 8)
- POU2F3 (POU class 2 homeobox 3)
- KIFC2 (kinesin family member C2)
- USP25 (ubiquitin specific peptidase 25)

Set: DPY19L4
dpy-19-like 4 (C. elegans).  (NCBI Entrez Gene Database, 286148)
